Gene set: CAMSAP3
Species: Homo sapiens
Database: Harmonizome dataset CM4AI KOLF21J CRISPRi Gene Perturbation Atlas
Description: calmodulin regulated spectrin-associated protein family, member 3.  (NCBI Entrez Gene Database, 57662)
Set type: gene perturbation
Association: gene-gene perturbation associations by differential expression of gene A following perturbation of gene B
Measurement: gene expression by RNA-seq

Increased expression (254):
ACOT1, SLC35G5, MBLAC1, SOX14, TNFSF15, AZGP1, OR10A2, C8orf48, PAX8, PAX9, DMRTC1B, NDST4, UGT1A8, PLIN1, OR2A1, SPDYE6, FPR1, TSSK4, SMOC1, LAPTM5, CHADL, SLC6A2, CHRND, SIGLECL1, SIGLEC7,
XCL1, NFAM1, AVP, GALR2, ETV2, SPACA3, ABCA4, SLC10A4, LOC102724877, RNASE9, DHRS9, SOST, TAS2R10, ATOH1, HBM, UNC45B, RFPL3, ANKRD34A, CXCL2, CXCL1, ABCG5, GMFG, LCN12, MAGED4, COL15A1,
NFE2, LRTM3, SPI1, FRG2C, STX11, KRT82, FIMP1, MLN, C20orf202, C1QTNF9B, TFF2, SAG, MYH4, ROPN1L, ZAR1, THSD8, TMDD1, H4C15, IHO1, CPHXL, CATSPERZ, DIPK1C, PCARE, LORICRIN, TCIM,
DOK7, IMPG1, GDF9, ARHGEF38, TPTE, TLR7, NHLRC4, ZIC4, GOLGA7B, OLAH, HPR, FAM43B, PTPRQ, TBX3, TBX5, KLRF2, SAMD15, IL1R2, C9, PLB1, CCR4, SPDYE16, MYOC, MYOT, C1QL4,
CFAP45, DTHD1, IFNK, TPSB2, VWA3B, IL18, IGFBP7, TEKT5, CH25H, KCNK9, CHI3L2, PPP1R14C, TMEM132E, ANKS4B, CATIP, GAL3ST2, VAX2, ALAS2, C17orf107, HP, TG, HCLS1, APBB1IP, WFDC1, SLC11A1,
MAP3K19, APOC4, ARR3, CYS1, AQP9, TRIM50, BTNL9, TRIM55, S100A14, ODF1, SYNE3, C2CD4D, POF1B, SLC13A2, PCDHGA4, TF, CPO, ZC3H12D, FAIM2, KCNA2, PCDHAC2, POTEG, GH2, MLC1, MEIS1,
ETV3L, AQP1, STRC, TRIML1, APOL6, CFB, BCL2A1, TRHR, OR13G1, CISH, PLA2G12B, SYNGR4, KRT15, HOXA3, DAW1, PDCD1, NOBOX, PGR, TBC1D28, EPO, ACKR1, KIF17, RAD9B, DNAH1, KCNIP3,
ALKAL1, ADORA2B, VAV3, ATL1, LATS2, RAP2B, PGM3, CLCN6, BTBD18, LMTK3, BPGM, HDGFL3, TBC1D24, DGKK, ZNF738, PCDHB5, NRK, TTC28, TADA3, PNP, LRRC8E, KCTD21, PITPNM1, ANGEL2, BIN2,
KLHDC1, MYH7B, ACSBG2, IMPG2, CDH6, GBX1, LNPK, COL25A1, FNDC4, KCNB2, RAB40B, BZW2, PJVK, ATP6V0A2, P2RX7, CFD, CCDC38, CCDC17, CHML, SPATA16, ANAPC11, OSGEPL1, SMAD4, RASGRF2, FEM1A,
RBBP5, TBCE, C2orf92, DIAPH1, ECT2, PPP1R17, PRICKLE3, MFAP3L, CDC42EP3, ERRFI1, COMMD2, FRS2, SMAGP, ZFAT, BRINP1, RFX5, DPY19L4, ZNF2, TFCP2L1, ZNF214, PDZD7, STOM, CHDH, GLT8D2, ZKSCAN2,
PRELID3B, LRCH4, GOLT1A, LRFN5

Decreased expression (123):
PVALEF, OXT, CAPS, WNT16, THSD1, CAND2, SNAI2, ICAM5, NKPD1, THEM6, ARGFX, GRIN1, OR56A1, ABI3BP, SFTPB, KCNMB1, FLACC1, GBA1, GNGT2, ANO3, MSH5, KIF1C-AS1, SYCP1, COL19A1, SCGN,
HPCAL4, NCMAP, SLC25A41, F11, KCNN4, ZFP92, CRHR2, HDGF, TIGD3, TPPP2, TRAPPC2, SIRT6, GSTA4, MTX1, H3C10, INSL3, ASB14, EIF4G3, RPL4, IFT80, UNG, NPC2, MAP6D1, CYGB, TTC21A,
ZNF750, CRLF2, SHLD3, FTCDNL1, ARL9, CSNK1E, ZNF749, MAZ, CDC25C, C22orf15, TMSB15A, NARS1, EEF2K, SOS1, TBKBP1, FLT3LG, CCDC28B, SRRM1, PI15, PLK5, LINC02798, CHRM3, DCST2, RPS17, GJC1,
KIAA0232, CPS1, AIF1, CELF1, RFX1, SDK1, NYNRIN, MYOZ3, ARNT, TIMP1, TIMP3, RASSF2, NDUFS5, FBXW10B, CCDC110, ADAMTS5, ZC3H14, MAPK13, EBP, C1orf159, ENO4, AKT1S1, REEP6, DMKN, RNF123,
MSL2, KLK1, SETD1A, APOC1, GPR137C, RXRB, RBM28, TNFAIP8L2-SCNM1, RRM2, SEPTIN11, MAP1LC3B2, SERPING1, TWF1, NUP35, PIAS4, CRIPTO, GMFB, MYOF, STX12, RDH16, WFDC3, RPL26L1, SNTB2
